Organism: Rattus norvegicus
Source: Enrichr library DrugMatrix
Set type: genes differentially expressed in rat or human cells and tissues after a compound
Resource: https://ntp.niehs.nih.gov/drugmatrix/

Up-regulated or higher (299):
Gtf2b, Ap2m1, Rasa1, Rhoa, Slc4a4, Lcn2, Lamp1, Mdh2, Usp2, Rabl6, Fitm1, Serping1, Sorbs2, Prkag1, Bpgm, Fcgrt, Ak3, Cdk19, Ddx6, Cdc42, Urod, Itm2c, Ckm, Nfib, Acadl,
Eif4ebp1, LOC100910558, Tcp1, Fhl1, Mpst, Ldb3, Psma6, Sparcl1, Kat2b, Clu, Tmed9, Actn2, Sod1, Kel, Adam15, Znrf1, Bcas2, Apoe, Ttn, C17h6orf62-ps1, Mypn, Rac1, Psmd4, Csrp3, Furin,
Gpihbp1, Mrpl18, Slc6a8, Klf9, Alox15, Dcn, Emc10, Anp32a, Pdlim5, Rnh1, Cox5a, Stx4, Acat1, Slco2b1, Hip1, Stat3, Herpud1, Psma4, Echs1, Ramp2, Pxmp4, Pdk4, Tsn, Bhlhe41, C1qc,
Ehd4, Nedd8, Psme1, Abi1, Mpp1, Folr1, Ivns1abp, Ccng1, Msl3, Acsl1, Atp5mc3, Tpt1, Slc3a2, Itgb1bp2, Cpd, Cops4, Got2, Selenbp1, Emb, Wdr45, A2m, Lman1, Pola2, Ccnt2, Tmbim6,
Ddx24, Tmed2, Tfam, Gda, Rbm25l1, Vwf, Pgap2, Npy, Gpc1, Yme1l1, S100a16, Per1, Cyp2e1, Adprhl1, Cebpd, Dst, Exosc4, Cox17, Tyrobp, Psmc2, C1qb, Ctsf, Hipk2, Klf6, Mylk3,
Eif4g2, Camk2n1, Palm2akap2, Cpne3, Hadh, Atp5mc2, Rps19, Tle5, Msl2, Sertad2, Hectd1, Aoc3, Cxxc5, Klf4, Spop, Sec31a, Cipc, Map3k12, Psmd2, Isca1, Orm1, Trim72, Dsp, Phospho1, Rpl6,
Kdm5b, Ppp1r18, Tob2, Kansl2, Sptbn1, Sorbs1, Prph, Idh3g, Vezf1, Plac8, Pdk2, Myl3, Rgs5, Ergic1, Cidea, Ca2, Abcc1, Cavin1, Kcnk3, Slc25a4, Camk2g, Oxr1, Lyz2, Zranb2, Tmem256,
Papola, Tln1, Nol3, Magt1, Gstp1, Slc25a20, Srrm2, Rps10, Pi16, Khdc4, Cd36, Kmt2e, Pde4dip, Inpp5a, Ybx3, Ccni, Stx7, Myo9b, Cnot8, Tor1aip1, Ube2j2, Ucp2, Sln, Lamp2, Kmt5a,
Rpp14, Eif3a, Efr3a, Pfkm, Mxd4, Tmem65, Creg1, Hspb7, Ypel3, Obscn, Acadm, Pafah1b1, S100a9, Rsad2, Txlnb, Ppp3ca, Jade1, Mrpl17, Nr0b2, Stmp1, Vdac2, Txnip, Slc4a1, Fth1, Rps20,
Tcf4, Psmb7, Gclm, Irf2bpl, Cp, Mkrn1, Glul, Pnp, Cdc25b, Abtb1, Zbtb7a, Stt3b, Bag3, Arl6ip5, Ahdc1, Selenop, Ybx1, Hspb6, LOC100125365, Hp, Mgp, Cdh13, Cpt1b, Cs, Depp1,
Pnpla2, Timm23, Sesn1, Psmc1, Snx33, Wbp2, Fgl2, Cd47, Pccb, Cox10, Golga7, Rtn4, Pdia3, Ttc13, Serpina3n, HIAT1, Plpp3, Csde1, Cd63, Clic2, Acad8, Ptgr1, Mtus1, Aldh6a1, Prdx2,
Acads, Ctnnal1, Swi5, Rab11fip5, Mbtps1, Alas2, Ube2g1, Clic5, Eps8, Kcna2, Trio, Tsc22d4, Psmc5, Rps17, Vim, Khk, Alpk3, Atosb, Hspa8, Glod5, Bnip3l, Psme4, Tmcc2, Babam2

Down-regulated or lower (301):
Abhd17c Acaa2 Acadvl Acot13 Acta1 Acyp1 Adam10 Adora3 Adsl Afg3l2 Auh Aifm1 Akr1a1 Akr1b1 Akt1 Alas1 Anapc11 Ankrd13c Apoo Arf4 Arid2 Atf3 Atp5f1a Atp5f1c Atp5f1d
Atp5mc1 Atp5po Atp6v1f Banf1 Bckdhb Bmal1 Bola3 Bsg Btg2 C1qbp C20h6orf136 Ca14 Calm2 Calm3 Casq2 Cav1 Cavin3 Cd74 Cfap20 Chordc1 Chpt1 Chst10 Churc1 Cisd1 Cmbl
Cnn3 Coa5 Col6a1 Col6a3 Cops9 Coq10a Cox7a2l Cox7b Cox8b Cryab Cycs Dab2ip Ddc Dennd5a Dhrs7c Dlat Dlc1 Dmac1 Dnajc8 Dnpep Dot1l Dpp4 Dus1l Dusp2 Dync1i2
Dync1li2 Dynlt3 Eef1b2 Eef1g Eif2s2 Eif5 Esd Ets1 Fabp4 Fam120a Fam162a Fblim1 Fbxw5 Fhl2 Fkbp1a Fmc1 Fos Fundc1 G0s2 Gadd45a Gfm1 Gja1 Gnb1 Gspt1 Guk1
Habp4 Hacd1 Hadhb Hcfc1r1 Hdip1 Hhatl Higd2a Hk1 Hmg20b Hmga2 Hopx Hprt1 Hrc Hsbp1 Hspa5 Hspe1 Hypk Iars1 Ibsp Idh3a Igfbp5 Immt Inhbe Iqsec2 Itga7
Kank1 Kgd4 Kiaa1191 Kmt2b Lage3 Lamb1 Lamtor2 Laptm4b Ldha Ldhal1 Lgals1 Lgals3bp Lix1l Lmcd1 Lmod2 LOC100910973 LOC120101643 LOC690109 Lrrc4b Ltbp4 Luc7l2 Lum Mag Man1c1 Map4k3
Mcee Mcrip2 Med1 Mfn2 Micos10 Mims1 Mlip Mmp15 Mrfap1 Mrpl11 Mrpl42 Mrps14 Mrps16 Mrps23 Mrps24 Mrps28 Mrps33 Mrps5 Mrps9 Mtm1 Mtx2 Mybpc3 Myh9 Nap1l4 Ndufa10l1
Ndufa3 Ndufa5 Ndufaf8 Ndufb11 Ndufb8 Ndufs2 Ndufs6 Ndufs7 Ndufv2 Nexn Nid2 Nlgn2 Nme2 Nnt Nptxr Nrep Oxa1l Pabir1 Pacc1 Pacsin2 Pcsk7 Pecr Penk Perp Pgam1
Pgk1 Pigu Pitpnb Pkdcc Pkig Pklr Pkp2 Pla2g5 Plec Plpp7 Pmm2 Podxl Poglut3 Popdc2 Ppa1 Ppif Ppp1r3c Ppp2cb Prpf6 Prpsap2 Psme2 Ptcd3 Ptgr2 Ptpa Ptpn11
Pts Pxdn Rab3a Rab6a Ran Rangrf Rbpms Rbpms2 Rhot1 Rnf10 Rnpep Rpl10 Rpl23 Rpl29 Rpl32 Rps11 Rps6 Rps8 Rrp7a Rtl8a Scoc Sdhb Sdhd Sec11a Septin2
Serbp1 Sert1 Sh3bgr Slc25a3 Slc38a2 Slc4a1ap Smad5 Smim7 Smpd1 Snrnp27 Snrpb Snw1 Snx5 Sod2 Sparc Spink8 Stmn1 Suclg1 Sulf2 Sumo3 Tacr1 Tagln2 Tcea3 Tfrc Timm10
Timm17a Timm21 Tmem222 Tmem38a Tmem50b Tnni3 Tpm1 Tpm4 Tppp3 Trak2 Tsc22d1 Tspan3 Tubb4b Ube2b Ugp2 Uqcrh Vdac3 Vegfa Vegfb Vps51 Wdr1 Wdr83os Xirp1 Ywhah Zeb1
Zfp638

Gene set: Indomethacin-9.6 mg/kg in Water-Rat-Heart-3d
